CPC013 HT29 6H-BRD-K55612480-10.0
Homo sapiens, Enrichr library LINCS L1000 Chem Pert

Set type: genes differentially expressed after treatment with a drug or compound
Resource: https://clue.io/

Up-regulated or higher (45):
VCAN, CFAP45, PHGDH, CA12, CLPX, CBLL1, DNAH9, AMZ2, BATF, RPA2, SSBP2, C14orf93, CCDC144A, ACTB, NOTCH1, CRISP1, BCR, DSG2, DLGAP4, CACYBP, GPD2, CLCN7, CCL18, EIF3M, ELAVL4,
EP400, ATP6V0E1, DENR, C5, CBFA2T2, CCL25, EPPK1, PRKAG2, EPN2, SQOR, MNAT1, ABL1, ASRGL1, FZD1, DLGAP1, PLEKHH3, PLS1, NAXD, ARHGAP28, ADH5

Down-regulated or lower (10):
- ALDH3A2 (aldehyde dehydrogenase 3 family member A2)
- ANK2 (ankyrin 2)
- ARTN (artemin)
- CCR1 (C-C motif chemokine receptor 1)
- IGFBP2 (insulin like growth factor binding protein 2)
- ITM2B (integral membrane protein 2B)
- KCNJ12 (potassium inwardly rectifying channel subfamily J member 12)
- KIF18B (kinesin family member 18B)
- PIGF (phosphatidylinositol glycan anchor biosynthesis class F)
- SYNRG (synergin gamma)
